# calcium pantothenate-4775

Organism: Homo sapiens
Source: Harmonizome dataset CMAP Signatures of Differentially Expressed Genes for Small Molecules
Set type: small molecule perturbation
Association: gene-small molecule associations by differential expression of gene following small molecule perturbation
Measurement: gene expression by microarray

Increased expression (96):
ABCA7, ADGRL4, ANG, ARHGEF10, BCL2L1, BRD4, C14orf93, C2, CD34, CD86, CDKAL1, CHRNB3, CLSPN, CMKLR2, CYP27A1, DBP, DDX3X, DMTN, EFNA3, EPHA1, FAM131A, FOXN3, GFI1, GHRHR, GPR153,
HFE, HOXA4, HS3ST3A1, HSPB7, HTR7, IFT38, IGFBP3, IGHD, IGLJ3, IL1RN, INE1, ITGB7, KCNG1, KCNMA1, KMT5A, LAMC2, LDLRAD4, LRCH4, MAGI2, MDM2, MEAK7, MED25, MEGF8, MMP14, MON2,
NAA80, NCAM1, NF1, NFX1, NR2E3, NRF1, NUDT11, ODAM, OLFML2A, OPRL1, OSBPL3, PCDHA5, PGLYRP4, PLAAT4, PLCL2, PLXNB3, PPP1R9A, PRKACG, PSEN2, PTGDS, RAD51B, RPL35A, RPS3A, SENP5, SERPINA5,
SFTPB, SIGLEC8, SIK3, SIPA1L3, SLC14A1, SLC1A7, SLC22A7, SLC30A3, SUGP1, TAGLN3, THAP3, TMT1A, TRIM68, TSPAN2, TTLL4, UBA7, UPK3B, ZC3HAV1, ZIM2, ZMIZ2, ZNF141

Decreased expression (98):
- IL4R (interleukin 4 receptor)
- LRCH1 (leucine rich repeats and calponin homology domain containing 1)
- SENP2 (SUMO specific peptidase 2)
- BTD (biotinidase)
- H2AC14 (H2A clustered histone 14)
- CBR4 (carbonyl reductase 4)
- PCOTH (prostate and testis expressed opposite C1QTNF9B and MIPEP)
- STARD5 (StAR related lipid transfer domain containing 5)
- GLI3 (GLI family zinc finger 3)
- H4C4 (H4 clustered histone 4)
- METTL4 (methyltransferase 4, N6-adenosine)
- KIF13A (kinesin family member 13A)
- MFSD12 (major facilitator superfamily domain containing 12)
- FILIP1L (filamin A interacting protein 1 like)
- UBE2O (ubiquitin conjugating enzyme E2 O)
- PCDHB3 (protocadherin beta 3)
- TMEM45A (transmembrane protein 45A)
- ZDHHC11 (zDHHC palmitoyltransferase 11)
- EPHA2 (EPH receptor A2)
- KDM5C (lysine demethylase 5C)
- SCAI (suppressor of cancer cell invasion)
- CTSK (cathepsin K)
- TRPC4AP (transient receptor potential cation channel subfamily C member 4 associated protein)
- GINS4 (GINS complex subunit 4)
- RPL23AP32 (ribosomal protein L23a pseudogene 32)
- ZNF446 (zinc finger protein 446)
- SLC41A3 (solute carrier family 41 member 3)
- ACTR8 (actin related protein 8)
- QPCT (glutaminyl-peptide cyclotransferase)
- CCDC9 (coiled-coil domain containing 9)
- PLEKHM2 (pleckstrin homology and RUN domain containing M2)
- STX10 (syntaxin 10)
- PRMT7 (protein arginine methyltransferase 7)
- P2RY6 (pyrimidinergic receptor P2Y6)
- S100A2 (S100 calcium binding protein A2)
- PARD6A (par-6 family cell polarity regulator alpha)
- CEP97 (centrosomal protein 97)
- HAUS6 (HAUS augmin like complex subunit 6)
- SCN1B (sodium voltage-gated channel beta subunit 1)
- ATAD5 (ATPase family AAA domain containing 5)
- B3GALT4 (beta-1,3-galactosyltransferase 4)
- TPST1 (tyrosylprotein sulfotransferase 1)
- PDHX (pyruvate dehydrogenase complex component X)
- DNAL4 (dynein axonemal light chain 4)
- PRR7 (proline rich 7, synaptic)
- OPA3 (outer mitochondrial membrane lipid metabolism regulator OPA3)
- ASPSCR1 (ASPSCR1 tether for SLC2A4, UBX domain containing)
- CCNL2 (cyclin L2)
- BCAR3 (BCAR3 adaptor protein, NSP family member)
- CDADC1 (cytidine and dCMP deaminase domain containing 1)
- ZNF652 (zinc finger protein 652)
- CIRSR (corepressor of RBPJ and splicing regulator)
- PYGL (glycogen phosphorylase L)
- SAV1 (salvador family WW domain containing protein 1)
- PROS1 (protein S)
- CDR2L (cerebellar degeneration related protein 2 like)
- CYBA (cytochrome b-245 alpha chain)
- ZNF586 (zinc finger protein 586)
- ZNF134 (zinc finger protein 134)
- CPAP (centrosome assembly and centriole elongation protein)
- ARHGAP45 (Rho GTPase activating protein 45)
- UPP1 (uridine phosphorylase 1)
- ASPHD1 (aspartate beta-hydroxylase domain containing 1)
- WARS2 (tryptophanyl tRNA synthetase 2, mitochondrial)
- CHST11 (carbohydrate sulfotransferase 11)
- RAB3A (RAB3A, member RAS oncogene family)
- IFI6 (interferon alpha inducible protein 6)
- TUBA3D (tubulin alpha 3d)
- ZNF557 (zinc finger protein 557)
- SLC9D1 (solute carrier family 9 member D1)
- APPL1 (adaptor protein, phosphotyrosine interacting with PH domain and leucine zipper 1)
- ZNF324 (zinc finger protein 324)
- GUCY1B2 (guanylate cyclase 1 soluble subunit beta 2 (pseudogene))
- ZNF654 (zinc finger protein 654)
- CLDN15 (claudin 15)
- VPS37B (VPS37B subunit of ESCRT-I)
- PLA2G3 (phospholipase A2 group III)
- TOM1 (target of myb1 membrane trafficking protein)
- HIVEP3 (HIVEP zinc finger 3)
- ZBTB48 (zinc finger and BTB domain containing 48)
- SAMD9 (sterile alpha motif domain containing 9)
- DGCR11 (DiGeorge syndrome critical region gene 11)
- BCL2L2 (BCL2 like 2)
- MTERF4 (mitochondrial transcription termination factor 4)
- IL17RA (interleukin 17 receptor A)
- RHBDD3 (rhomboid domain containing 3)
- PACS1 (phosphofurin acidic cluster sorting protein 1)
- SPINK5 (serine peptidase inhibitor Kazal type 5)
- IFIT1 (interferon induced protein with tetratricopeptide repeats 1)
- H2BC4 (H2B clustered histone 4)
- CFAP44 (cilia and flagella associated protein 44)
- ROM1 (retinal outer segment membrane protein 1)
- KIAA0894
- STAG3L4 (STAG3 cohesin complex component like 4 (pseudogene))
- CORT (cortistatin)
- AIDA (axin interactor, dorsalization associated)
- TMEM134 (transmembrane protein 134)
- IRF6 (interferon regulatory factor 6)
